# Genes Changed In iSPNs Of R6/2 Vs WT PMID32681824

Organism: Homo sapiens
Source: Enrichr library HDSigDB Human 2021
Set type: gene signatures collected for Huntington's disease research
Resource: https://www.hdinhd.org/

Genes (918):
ITPR1 RABGAP1L CCSER1 TNR CAMK2A ZC3H12B LPP VTI1B OLFM3 PTPRM YWHAE UBE3A XKR4 NEGR1 PKIG TAF15 PRKD1 ANK3 TOMM70 CALN1 TNIK ADK SHISA7 MGAT5B AREL1
SAMD5 WSCD2 HSPA8 RERG SLC8A2 KLHL29 DMTN TMEM191C GRM5 FIG4 PDE10A GAD1 CPNE5 NSF TTC8 GRID1 YWHAZ PLEKHA5 NFYC SREBF2 SLC1A1 ADAMTS6 HLF NFX1 TMEM178B
PAN3 ZNF608 PTCH1 SNRNP48 ABI3BP NDST3 SLC44A5 DNAH6 NRXN1 RAB40AL ADGRB2 STRN GSK3B PAFAH1B1 STXBP6 MAST2 ZDHHC14 ZNRF1 AJAP1 ITGAV ITGA9 SLC8A3 CSPP1 IGSF21 ATP2B2
DCAF6 CENPP CRACDL EHBP1 AGFG2 MMP16 PMEPA1 KLHL2 PDE8B PIGK RANBP17 SCMH1 ARID5B ANO3 SLC25A23 STOX2 SCN9A JPH1 LRBA CAMK2D TTYH1 ACTN2 MEI4 GRIN2B ATRNL1
VAT1L SELENOI CACNA2D1 LRCH3 LRTM1 EXOC6B PRRC2C HECW2 ELK3 LYNX1 SYNE1 SH3RF2 EFR3B CNTN4 PPP6R3 SOBP CABP1 SGCD CPLX2 GPM6B KLF9 CACNB2 R3HDM1 SESN3 PCDH11Y
UNC13C PCMTD1 TFDP2 CDC42BPA STAU2 CAMK2B RSRC1 FAM135B GALNT13 ARHGAP32 KCNA4 TRPM3 HS3ST4 LRRC1 PPM1L MCU DCC GRIN2A ADD2 RAPGEF4 EPHA5 SCAPER BBX TRANK1 GABRB1
MINK1 ARB2A CSMD1 CIT NBEA BSN RASSF8 RUNX1T1 MNAT1 NOPCHAP1 TRA2A GFOD1 PRKCB SHB EXT1 GNB5 PDPK2P GRIK2 KCTD1 TMEM191B EML6 MDGA2 PTPRG CBFA2T3 ADORA2A
SAMD12 SLC4A4 PDE1C CDH18 ABCB9 NNAT AIG1 MAN2A1 CLASP2 PCDH11X NEBL NRG1 MAGI1 NUP35 BCL11B FOXP1 SLMAP CDH10 GRM1 GPHN MYO18A DNAJC1 LIMS1 EXOC4 CORO2B
ITCH FGF14 BACH2 CADM2 CDYL2 CDH9 PDE7B PDE4A NSG2 RGS20 DNAAF9 SHANK3 YPEL2 SFMBT2 FRAS1 SENP6 EDA MEIS2 SLC2A13 HDAC9 PRKCE RASGEF1B DOK6 JPH4 SERPINE2
GPR158 PHIP SNTG1 DAB1 ATP6V0A1 HTR4 RALGAPA1 SH3PXD2A KIAA1549L PELI2 MICAL3 CAP2 SH3GL3 THSD4 CCND2 SMURF1 PSME4 PITPNM2 GLCE WASF1 PDPK1 TRIM9 PTPN9 FAM171A1 RCAN2
CHST1 GPM6A KCNH4 SLIT3 SIPA1L1 SGSM2 KIAA1217 KCNIP2 DNMT3A UBE2G1 CATSPERE MAPT DCLK3 NF1 NETO1 MAP2 CX3CL1 FNDC9 PDE4B ITGA5 FSTL5 NRG2 JCAD TNRC6C FSTL4
ANKRD12 KIF21A KCTD17 CACNG4 BAZ2B SCAMP1 SCN3A HSP90AB3P MSRA CMIP NPAS3 ARPP21 SLIT2 ZFHX4 GPR88 GABRD ELAPOR1 PID1 ATP2A2 DZANK1 TMEM117 PRKDC FBXL17 ARIH1 FAM193A
KCND2 STXBP5L LYST USP28 PDSS2 ZNF385B BMP6 DOCK3 DGKH GABRG3 CNR1 CFAP54 TGFA PRMT8 PCP4L1 MYO3B C2CD5 P4HA1 PLCB1 CDKL5 LRRK2 RYR1 SSH2 CA12 PRIMA1
PTPRN2 MPDZ AMBRA1 CNTNAP5 PPP3CA MAGI3 ITPKA SNAP25 LMTK2 ACYP2 GPR155 EPB41L4B TPM1 LRRC4C AUTS2 NCOR1 SPATA6L COG5 ATXN7 KIRREL3 HCN1 ENAH COL25A1 SSBP4 PPP2R2C
SYNPR OSBPL8 MAPK10 DEPTOR PIP5K1B NRGN MTCL1 HIPK4 MME PITPNC1 CHSY3 PIK3C2B KDM3A ATP6V0B ABLIM2 RBFOX1 LHFPL3 C1QTNF4 CLIP4 C8orf44-SGK3 KCNJ3 SHISA9 WDFY3 AKAP9 MARK1
CDH4 PPP2R2A TBC1D30 MYH10 PRKG1 SNTB2 DENND1B NTRK3 KCNIP3 PRKCI MGAT4C DENND1A CELF3 GBF1 ARL15 SOS2 JAK2 TMEM132B SV2B ANKS1B RNF150 IL1RAPL1 PCDH15 PPP1R16B PACS1
L3MBTL3 PLXDC1 CYLD SORCS2 CAMK4 BTBD9 DLG2 NPTN DLGAP2 CAMK2N1 KCNMA1 OXCT1 UTRN GABRA4 KCNH3 ZNF804A SLC35F3 NETO2 NECAB2 SCRN1 USP29 SYT1 LRRC7 SLC22A23 KCNB1
SORCS1 CCNL2 RUFY3 CCDC85A ALCAM CDH11 SLC8A1 RYR3 LRFN5 THSD7A ZMYM4 RASGRP2 ZMYND8 RAP1GAP RPS6KA5 MID1 SHANK2 SMG6 SP4 NDFIP2 KLF12 CTNNA3 SORBS1 RASGEF1A NHSL2
GNG7 RHOBTB2 ST8SIA3 GPRIN3 PPP1R9A GPC6 PTPRD SPRED2 LRRN2 ARPP19 CAMKV CAP1 RALGAPA2 HS6ST3 DGKG KHDRBS2 TSPAN7 SLC24A2 RIC8B CIPC GNAQ NELL1 GCNT2 MAN1A2 DCLK1
SPTBN4 FNBP1L CNKSR2 APC ZWINT GRIK3 UBB KDM6A CYRIA GRIP1 KCNH7 KCNQ1 PDZRN4 TESC RHBDL3 SGK3 KLHL1 TTLL11 SVIL SORT1 TSPAN5 BRINP3 CTTNBP2 SIK3 PPP1R1B
IVNS1ABP MCF2L CPEB3 RGS7 NR3C2 NEDD4L CCDC88A SPHKAP MPRIP ARHGAP33 MATK RAP1GAP2 RNF144A ROCK2 RGS11 LSAMP CDH12 PALM NIN ULK4 SH3KBP1 B3GALT1 ABHD2 ZNRF3 RASGRP1
MBD5 ERC1 ETNK1 TBC1D8 GRIA3 POU6F2 CALM3 DPP10 CNTN6 WWC1 DRD2 IQGAP2 TRIM46 OPRD1 RGS7BP DGKI AMZ1 FAM110B GRM7 SPOCK1 S100PBP KCNQ3 HPCA HOMER1 KCNAB1
MBNL2 PRKAR2B MIX23 KCNH1 DGKB MYO5A TNRC6B EML1 EML5 PLEKHA6 FHIT TRAIP CTDSPL ABLIM1 TPST1 GRM4 DHX32 GNAO1 VSNL1 TLE1 CACNA2D3 GLP2R HSP90AB1 RBMS1 PDE8A
GPATCH8 CHST11 DTNB NEXN NIPBL TIAM2 ANKRD13A PCDH10 AGO4 CDK14 MAPK1 FMN2 ARF3 FAT3 EPHB1 ROR1 HDAC8 LZTS3 INPP4A RBMS3 NUP93 FGF12 INF2 CACNA1E GRIPAP1
TEF MGLL CMSS1 PLK2 SLC24A4 STRIP2 SLIT1 NKAIN2 RASD2 PGBD5 FOXN3 RAMP1 MAPK4 PARP8 CSMD3 PRICKLE2 GALNT18 CROCC CEP128 USP34 LRP1B MAGI2 DACH1 CELF2 EFNA5
KCNK2 SEC14L1 RAB40B DMD PTCHD4 PDE4D WIPF3 SMYD3 PLA2G3 TLK1 SV2C SSBP2 ATF6 DLGAP3 SRSF7 ARHGAP10 FRMD4A NHS PDE1B ANKRD33B ATAD2B CACNG3 PITPNM3 KIF17 C2CD2
ZFYVE28 OPCML JAKMIP1 GNAL GAS7 PCSK2 PTPN5 MARK2 SLC25A25 CNTN5 VPS54 SORBS2 EDIL3 BABAM2 MLIP PHF24 EIF4G3 CHRFAM7A ADGRB3 CDH8 UTY MPP7 KCND3 ANO2 GMDS
LIN28B TENM3 PAK5 CDH13 LDLRAD4 ARGLU1 PDE4DIP ARHGEF2 PHC2 RORA ST3GAL3 ZBTB20 ASIC2 ABI1 AFF3 ADCY9 RALYL RGS9 BTAF1 PCDH9 POLR2A KAZN TSPOAP1 SPATA13 BCR
IQSEC1 ST3GAL5 SRGAP1 MYT1L ACTN1 GALNT17 NTM MAST3 PPP1R1A GSG1L ARHGAP20 HTR2C ERC2 PPM1H GNAS ADGRB1 IQSEC2 ZFHX3 GALNT14 ST6GALNAC5 ANGEL2 BRINP1 UBC CCDC88C NR6A1
AGBL4 NAV3 PPP2R3A PAM EPB41L1 FAM184B CREBBP KMT5B PLPPR1 ZNF804B TENM1 OGT GPR149 RNF112 PBX3 SLC24A3 GIPC2 SYT7 MITF TTC19 NRG3 KALRN TRIP12 PI4KA DAGLA
SPATA16 NLGN1 SYNDIG1L ROBO1 LIN7A ROCK1 DLC1 GPCPD1 SPAG5 KLHDC10 NSUN7 IRF2 SGIP1 STK32A CACNG7 TACC1 SCN4B RBFOX3 PTK2B KSR2 ZMAT4 PBX1 CELF5 GRM3 ANO4
KANSL1 NAV2 PENK ACP1 CLVS1 ABI2 PRKCZ NGEF CALM2 STK3 DNAJC6 LYNX1-SLURP2 NYAP2 GRIK5 DBP PPFIA2 GUF1 ADAM23 GIGYF2 SSR1 KCNQ5 ST7 LZTS1 CHRNA7 ATP8A1
RXRG ABAT SYT6 GALNT1 ARHGAP26 RYR2 ZSWIM5 WDR17 ATP1A1 GSDME DYNC1I1 CEP164 PPP4R4 TXLNG SMG5 RMND5A STRN3 UNC13A EP300 TCF4 PPARGC1B SERTAD2 NCKAP1 TTR BAIAP2
OSBP2 ELMOD1 TMOD1 CAMK1D BRK1 SYNPO2 CKB CACNB4 PRELID3A CDK17 NCAM2 NECAB1 SEZ6 NPAS2 EPHA6 CCM2 DLG1 GUCY1A1 ST7L EPB41 BICD1 ATP2B1 ARMC9 FOXO1 KCTD16
GAREM1 ADCY5 CHN1 ACVR1 CYFIP2 FRMPD4 NXPE4 SRRM3 CAMKK2 PTPRN CA11 FGD4 REEP1 CACNA1C RAB40A DPYD PDZD2 ARHGEF9 GRIN1 CELF1 SGK1 KIAA0232 PHACTR1 MAN1A1 ADAMTS3
ICE1 MICU1 SNRNP70 NAA40 VCL PCP4 BCAS3 KIAA0825 DIAPH2 SPOCK3 SLC6A6 DNAJC7 SRRT FRMD4B CACNA1I RIPOR2 ANK2 SETBP1 DLGAP1 UNC5D LRRC10B ATXN1 NALCN SRGAP2 MEIS1
FMNL2 GUCY1A2 RTN3 FUT9 ACVR1C RARB NDRG4 CDK19 NRXN3 ICAM5 GRIA1 KCNQ2 PARD3 LMO2 SPTB PDE1A PACSIN1 GLI3

Study: PMID:32681824
